Set: Tolvaptan
Species: Homo sapiens
Database: Harmonizome dataset DeepCoverMOA Drug Mechanisms of Action
Link: https://pubchem.ncbi.nlm.nih.gov/compound/216237
Set type: drug perturbation
Association: gene-small molecule associations by differential expression of gene following small molecule perturbation
Measurement: protein expression by mass spectrometry

High expression (98):
- GREB1 (growth regulating estrogen receptor binding 1)
- CFAP58 (cilia and flagella associated protein 58)
- SLC35F6 (solute carrier family 35 member F6)
- BBS9 (Bardet-Biedl syndrome 9)
- CYP24A1 (cytochrome P450 family 24 subfamily A member 1)
- ABHD2 (abhydrolase domain containing 2, acylglycerol lipase)
- NOP10 (NOP10 ribonucleoprotein)
- FYN (FYN proto-oncogene, Src family tyrosine kinase)
- VAV1 (vav guanine nucleotide exchange factor 1)
- HYLS1 (HYLS1 centriolar and ciliogenesis associated)
- TMC4 (transmembrane channel like 4)
- CYP51A1 (cytochrome P450 family 51 subfamily A member 1)
- ZNF408 (zinc finger protein 408)
- GAS2L1 (growth arrest specific 2 like 1)
- KIF21B (kinesin family member 21B)
- CEP70 (centrosomal protein 70)
- ACTN3 (actinin alpha 3)
- TPM4 (tropomyosin 4)
- RBM20 (RNA binding motif protein 20)
- SUCO (SUN domain containing ossification factor)
- SCMH1 (Scm polycomb group protein homolog 1)
- MKS1 (MKS transition zone complex subunit 1)
- PTPN21 (protein tyrosine phosphatase non-receptor type 21)
- TFAP2E (transcription factor AP-2 epsilon)
- MALRD1 (MAM and LDL receptor class A domain containing 1)
- ADGRV1 (adhesion G protein-coupled receptor V1)
- KIAA0825 (KIAA0825)
- MAF1 (MAF1 negative regulator of RNA polymerase III)
- ANP32A (acidic nuclear phosphoprotein 32 family member A)
- DVL3 (dishevelled segment polarity protein 3)
- TNNC2 (troponin C2, fast skeletal type)
- RWDD1 (RWD domain containing 1)
- TMEM68 (transmembrane protein 68)
- CALU (calumenin)
- TUSC2 (tumor suppressor 2, mitochondrial calcium regulator)
- GTF3C6 (general transcription factor IIIC subunit 6)
- TCTN1 (tectonic family member 1)
- SET (SET nuclear proto-oncogene)
- CCSAP (centriole, cilia and spindle associated protein)
- ALG8 (ALG8 alpha-1,3-glucosyltransferase)
- KDM6B (lysine demethylase 6B)
- COX5A (cytochrome c oxidase subunit 5A)
- CHRNA5 (cholinergic receptor nicotinic alpha 5 subunit)
- DOHH (deoxyhypusine hydroxylase)
- ADIPOR1 (adiponectin receptor 1)
- UBE2W (ubiquitin conjugating enzyme E2 W)
- TRIM37 (tripartite motif containing 37)
- LATS2 (large tumor suppressor kinase 2)
- TTPA (alpha tocopherol transfer protein)
- TLE5 (TLE family member 5, transcriptional modulator)
- SMC1B (structural maintenance of chromosomes 1B)
- PRSS8 (serine protease 8)
- ELOVL6 (ELOVL fatty acid elongase 6)
- MTRF1 (mitochondrial translation release factor 1)
- RAET1G (retinoic acid early transcript 1G)
- UBE2B (ubiquitin conjugating enzyme E2 B)
- SAMTOR (S-adenosylmethionine sensor upstream of mTORC1)
- PJA2 (praja ring finger ubiquitin ligase 2)
- MCM9 (minichromosome maintenance 9 homologous recombination repair factor)
- C2CD4C (C2 calcium dependent domain containing 4C)
- ODF2L (outer dense fiber of sperm tails 2 like)
- KDELR3 (KDEL endoplasmic reticulum protein retention receptor 3)
- FBXO44 (F-box protein 44)
- MXRA7 (matrix remodeling associated 7)
- EWSR1 (EWS RNA binding protein 1)
- ADGRG1 (adhesion G protein-coupled receptor G1)
- NFU1 (NFU1 iron-sulfur cluster scaffold)
- FZD1 (frizzled class receptor 1)
- EIF4G1 (eukaryotic translation initiation factor 4 gamma 1)
- TRAM2 (translocation associated membrane protein 2)
- RNASEH2C (ribonuclease H2 subunit C)
- HACD2 (3-hydroxyacyl-CoA dehydratase 2)
- SLC4A3 (solute carrier family 4 member 3)
- UBE2Q2 (ubiquitin conjugating enzyme E2 Q2)
- MPC2 (mitochondrial pyruvate carrier 2)
- CD81 (CD81 molecule)
- PRELID3B (PRELI domain containing 3B)
- ANKRD13B (ankyrin repeat domain 13B)
- ZNF714 (zinc finger protein 714)
- RFFL (ring finger and FYVE like domain containing E3 ubiquitin protein ligase)
- ZSWIM9 (zinc finger SWIM-type containing 9)
- KLK6 (kallikrein related peptidase 6)
- PLPP6 (phospholipid phosphatase 6)
- CLDN3 (claudin 3)
- ARL5B (ARF like GTPase 5B)
- SORT1 (sortilin 1)
- LIN7A (lin-7 cell polarity scaffold A)
- NAP1L1 (nucleosome assembly protein 1 like 1)
- IFIH1 (interferon induced with helicase C domain 1)
- CDC34 (cell division cycle 34, ubiquitin conjugating enzyme)
- SLC38A12 (solute carrier family 38 member 12)
- DIP2C (DIP2 acetate--CoA ligase C (putative))
- SPCS1 (signal peptidase complex subunit 1)
- SLC25A39 (solute carrier family 25 member 39)
- MALSU1 (mitochondrial assembly of ribosomal large subunit 1)
- PPP1R14C (protein phosphatase 1 regulatory inhibitor subunit 14C)
- SLC9A1 (solute carrier family 9 member A1)
- STC2 (stanniocalcin 2)

Low expression (99):
- DAP (death associated protein)
- ZNF532 (zinc finger protein 532)
- MED8 (mediator complex subunit 8)
- COX19 (cytochrome c oxidase assembly factor COX19)
- TOR1AIP2 (torsin 1A interacting protein 2)
- ATF6B (activating transcription factor 6 beta)
- RNF220 (ring finger protein 220)
- C4orf33 (chromosome 4 open reading frame 33)
- IKBKG (inhibitor of nuclear factor kappa B kinase regulatory subunit gamma)
- TICAM1 (TIR domain containing adaptor molecule 1)
- TNFRSF12A (TNF receptor superfamily member 12A)
- POLR2M (RNA polymerase II subunit M)
- ZBTB41 (zinc finger and BTB domain containing 41)
- SDHAF4 (succinate dehydrogenase complex assembly factor 4)
- FKBPL (FKBP prolyl isomerase like)
- TANK (TRAF family member associated NFKB activator)
- GALT (galactose-1-phosphate uridylyltransferase)
- RPL26 (ribosomal protein L26)
- TREX1 (three prime repair exonuclease 1)
- CCDC102A (coiled-coil domain containing 102A)
- TMEM102 (transmembrane protein 102)
- BORCS6 (BLOC-1 related complex subunit 6)
- TIMP3 (TIMP metallopeptidase inhibitor 3)
- FN1 (fibronectin 1)
- CDK2AP1 (cyclin dependent kinase 2 associated protein 1)
- CMC2 (C-X9-C motif containing 2)
- CRY2 (cryptochrome circadian regulator 2)
- ENTR1 (endosome associated trafficking regulator 1)
- SLC35A3 (solute carrier family 35 member A3)
- TGFB1I1 (transforming growth factor beta 1 induced transcript 1)
- TINAGL1 (tubulointerstitial nephritis antigen like 1)
- RFX7 (regulatory factor X7)
- NCKAP1L (NCK associated protein 1 like)
- ZNF672 (zinc finger protein 672)
- CACNA2D2 (calcium voltage-gated channel auxiliary subunit alpha2delta 2)
- F13A1 (coagulation factor XIII A chain)
- RAMAC (RNA guanine-7 methyltransferase activating subunit)
- MOCS2 (molybdenum cofactor synthesis 2)
- SNAPIN (SNAP associated protein)
- RIN3 (Ras and Rab interactor 3)
- TNFSF9 (TNF superfamily member 9)
- FGB (fibrinogen beta chain)
- PFDN6 (prefoldin subunit 6)
- SLC35A5 (solute carrier family 35 member A5)
- CUL9 (cullin 9)
- IER2 (immediate early response 2)
- TTC17 (tetratricopeptide repeat domain 17)
- HBA1 (hemoglobin subunit alpha 1)
- SLC66A2 (solute carrier family 66 member 2)
- HERPUD1 (homocysteine inducible ER protein with ubiquitin like domain 1)
- VMA22 (vacuolar ATPase assembly factor VMA22)
- BAK1 (BCL2 antagonist/killer 1)
- VPS37B (VPS37B subunit of ESCRT-I)
- TLL2 (tolloid like 2)
- CLCN3 (Cl-/H+ antiporter 3)
- RASSF7 (Ras association domain family member 7)
- RNF5 (ring finger protein 5)
- CREBZF (CREB/ATF bZIP transcription factor)
- SLC25A36 (solute carrier family 25 member 36)
- LMOD1 (leiomodin 1)
- RTRAF (RNA transcription, translation and transport factor)
- CARD19 (caspase recruitment domain family member 19)
- ZDHHC23 (zDHHC palmitoyltransferase 23)
- OTUD3 (OTU deubiquitinase 3)
- IGBP1 (immunoglobulin binding protein 1)
- CCN2 (cellular communication network factor 2)
- PRPF40B (pre-mRNA processing factor 40B)
- EPDR1 (ependymin related 1)
- CDC42EP2 (CDC42 effector protein 2)
- TRMT2B (tRNA methyltransferase 2B)
- RNF126 (ring finger protein 126)
- C19orf25 (chromosome 19 open reading frame 25)
- MGMT (O-6-methylguanine-DNA methyltransferase)
- NDFIP1 (Nedd4 family interacting protein 1)
- COXFA4 (cytochrome c oxidase associated subunit FA4)
- UQCRB (ubiquinol-cytochrome c reductase binding protein)
- ATP5IF1 (ATP synthase inhibitory factor subunit 1)
- SC5D (sterol-C5-desaturase)
- CERS5 (ceramide synthase 5)
- TAGLN2 (transgelin 2)
- GALNT14 (polypeptide N-acetylgalactosaminyltransferase 14)
- PEX7 (peroxisomal biogenesis factor 7)
- PTPRU (protein tyrosine phosphatase receptor type U)
- GLRX (glutaredoxin)
- RNF185 (ring finger protein 185)
- F2 (coagulation factor II, thrombin)
- KHSRP (KH-type splicing regulatory protein)
- SLC39A3 (solute carrier family 39 member 3)
- EMB (embigin)
- MAFK (MAF bZIP transcription factor K)
- GSTA1 (glutathione S-transferase alpha 1)
- CD58 (CD58 molecule)
- ADGRE2 (adhesion G protein-coupled receptor E2)
- PCBD1 (pterin-4 alpha-carbinolamine dehydratase 1)
- COQ4 (coenzyme Q4)
- ECI1 (enoyl-CoA delta isomerase 1)
- MTFR1 (mitochondrial fission regulator 1)
- MT1L (metallothionein 1L (pseudogene))
- C1QBP (complement C1q binding protein)
